Set: deferoxamine homo sapiens gpl13497 gse30774 chdir
Species: Homo sapiens
Database: Enrichr library Drug Perturbations from GEO 2014
Study: GSE30774
Set type: genes differentially expressed after treatment with a drug or compound
Resource: http://www.ncbi.nlm.nih.gov/geo/

Up-regulated or higher (98):
PCK1, STYK1, TAS2R42, COX7A1, CD96, SYTL5, KERA, ELOA3P, DLGAP1, FSIP2, ASIC5, CALN1, ALDH5A1, FAM27E5, DSC3, PIK3R6, TECTB, LRRC43, APCS, NOX3, GIMAP8, DCTN1-AS1, TMEM232, TNFSF15, SYCP3,
RNASE8, TPSD1, ANKRD40CL, GRID2, SLC6A3, RASGRF1, LHFPL3-AS1, RXRG, ATP2B3, ACKR2, N4BP3, CLRN3, FCN2, FABP7, CCND2, GRAP, ADGRF4, DAO, ELOVL3, C17orf78, SELE, OR2H2, WNT9B, TPD52L3, CCR7,
DNMT3L, ANXA13, REM1, THSD7B, OBSCN-AS1, C2CD4B, KLHL14, RFPL1S, MUC12, LOC728637, CSPG5, SERPINA13P, SLC22A13, BCL11A, FERMT1, CD93, EHHADH, TFRC, PRSS54, TNP1, CLEC2D, OTC, GJC3, IL17F, STOML3,
DCDC1, SLC27A2, GRIN2B, RECQL5, LOC541473, SLC6A1, EGF, AKAP14, PDYN, CLECL1, RBMY1B, RP1, TTTY5, CRB1, CBLC, NPW, RSPH4A, LCE2B, KCNA10, XAGE-4, TTC23, DNAJA4, HFE

Down-regulated or lower (26):
- ACMSD (aminocarboxymuconate semialdehyde decarboxylase)
- ASCL3 (achaete-scute family bHLH transcription factor 3)
- CSF2 (colony stimulating factor 2)
- CXADR (CXADR cell adhesion molecule)
- CYP4F30P (cytochrome P450 family 4 subfamily F member 30, pseudogene)
- DMD (dystrophin)
- ERLIN2 (ER lipid raft associated 2)
- FANCD2OS (FANCD2 opposite strand)
- GALR1 (galanin receptor 1)
- GARIN2 (golgi associated RAB2 interactor family member 2)
- GLYAT (glycine-N-acyltransferase)
- GRIK5 (glutamate ionotropic receptor kainate type subunit 5)
- HLA-DRB6 (major histocompatibility complex, class II, DR beta 6 (pseudogene))
- HNF4A (hepatocyte nuclear factor 4 alpha)
- HOXA-AS2 (HOXA cluster antisense RNA 2)
- IQCF6 (IQ motif containing F6)
- KLB (klotho beta)
- KRTAP4-4 (keratin associated protein 4-4)
- MARVELD3 (MARVEL domain containing 3)
- MED12L (mediator complex subunit 12L)
- MYBPC1 (myosin binding protein C1)
- PLG (plasminogen)
- PXDNL (peroxidasin like)
- SLC2A13 (solute carrier family 2 member 13)
- TNNI3K (TNNI3 interacting kinase)
- TRIM60 (tripartite motif containing 60)
